Organism: Homo sapiens
Source: Harmonizome dataset LINCS L1000 CMAP Chemical Perturbation Consensus Signatures
Set type: small molecule perturbation
Association: gene-small molecule associations by differential expression of gene following small molecule perturbation
Measurement: gene expression by L1000 assay

Increased expression (246):
MED1, AHCYL1, NCOA6, PGRMC1, SYNRG, ZDHHC11, DHX9, TOP2A, YEATS2, MFN1, NASP, TRPC4AP, ICMT, GSPT2, SYPL1, SHANK2, WASHC5, ADNP, JUN, DNMT1, CTSL, MYCBP2, APPBP2, ZNF671, SPP1,
CASK, CUL4B, LRP12, SLC35A1, MPZL1, AVL9, FNBP4, ANKRD6, RRM1, TFCP2, TUT4, PLCXD1, TNC, APOL1, ASPH, HOXB6, PSMD11, MED23, PCBD1, GCNT1, MAGEF1, DCPH1, HIBCH, PHKB, GSDMB,
SYF2, SEMA4D, TP53BP1, PGM1, IGF2R, ADAMTSL4, ZNF451, SCAF8, ZNF835, COPB2, SETD1B, GNB5, CTDP1, SNX13, ENGASE, NPHP4, NF1, ESYT1, DDB1, ME3, CCL13, ZNF274, CDKN1B, KIDINS220, NSF,
HOXB2, CEP250, NAE1, ANKRD17, WEE1, GRB7, EIF4A2, L3MBTL1, CTR9, PGR, EFCAB14, JAK1, TSPYL5, CYLC1, PMAIP1, PLAGL1, ACAP2, ACIN1, CPNE3, GAREM1, RPS19, GPRIN2, NT5E, DGLUCY, C14orf93,
NPEPPS, PUM1, MCCC1, SON, B4GALT5, TDRD12, CAND1, CHERP, TAF1D, SMC3, CCT6A, MAPK9, API5, CBX5, TSHB, PSMD3, STX16, OR1E1, CCKAR, CPEB1, SLC22A5, TCEA2, FLRT1, MON2, SMARCC2,
C14orf132, RAB2A, ANXA4, TIMELESS, RBM23, ZNF146, FMOD, ZNF816, ATRX, TINF2, ZNF195, PRMT2, USP47, AFG3L2, CWC25, EHD3, DNAJC13, RTCA, WIPF2, EMC2, LGR5, SDHB, EGFR, COPB1, LMF1,
SLFN12, ARAP1, MAGED1, PIAS3, PABPC1, MAGEH1, CDK20, MYOF, MCM2, CDK13, BTN2A1, PARL, RPA1, DDX23, GFM1, ANKS1A, FUZ, TGFBR3, BCL2L2, SMARCA4, HLX, GMPR2, EGFL6, ZNF75D, C1QL1,
SLC61A1, SAMD14, RRAS2, RCOR1, STX4, HNRNPDL, CCS, GPSM2, RPS6KA5, LRBA, FGFR1, HCFC1, EIF2B5, BAZ1A, CYFIP2, VPS9D1, GSTM4, CLEC4E, CLK2, NIPSNAP2, PRKDC, UNC93B1, ODAD2, RAB33A, ZNF133,
ELOVL5, CH25H, PHF3, FAT1, ZNF701, SLC25A5, MBTPS2, LRRN2, LRIG1, DEFB1, BUB1B, PNN, SUGP2, MFSD1, PSMB5, AIFM1, RAB22A, TMEM248, ARHGAP44, DYNC1H1, TMEM43, TEC, ZNF43, ZNF507, ERCC5,
BRD7, SALL2, RUNX3, RPAP3, CMTM6, DYNC1I2, AP1G2, SCAMP1, HOXB5, ALDOC, DTX4, PNMA8A, MYO6, FBXL5, LY75, MSH6, SELENOP, SRPK1, BHLHE41, ZCCHC24, MBTPS1

Decreased expression (350):
LRIT1, ABHD8, GPR176, PRM1, PIAS2, SYNGR4, FST, MTMR12, RPL3L, CHD1, APOBEC2, DPM2, TEX14, HIRIP3, ARR3, CHPF, GID4, SGCA, IL1B, HOXA6, KLF1, TMEM209, SNCA, GNRH2, RASSF1,
GPR32, BBLN, TRIM46, RSPH6A, CA5BP1, MYF6, CCR3, BRSK2, PPP6C, SNTG2, ELP5, UGGT1, CRADD, ACTL7B, BOK, CHKA, HTR7, PPP1R2C, RAB30, SBNO1, BSG, ONECUT2, ASMT, PACC1, KRT33A,
RASSF8, DKK1, CCL25, KCMF1, SSUH2, UROS, MYL11, HOXD12, UFM1, PDE11A, TNP1, SCNN1G, PPP3R1, ATXN7L1, TEF, FGF21, SLC13A2, BPY2, TXNDC15, ANGPT4, TBC1D22B, GTF3A, ZFR2, FOXL1, PROC,
ATF4, TRAPPC8, HOXA7, VPS37B, H1-0, LILRP2, ELL2, PRKAA1, TIPIN, OTUD7B, C12orf43, RXFP3, ZP2, RBFOX1, SSX3, CA5A, METTL16, NAA16, DACH1, CDKN2B, EPHA7, SLC66A2, FGF8, NCAPH2, ASGR2,
KPTN, BTNL8, ZBTB32, PRM2, MRPL2, AZGP1P1, PYGM, MCAT, PRDX2, FBXO24, EGR1, CNGA3, GLRX5, PSORS1C1, NEUROG1, RNASEH2B, FNDC8, GRIK1, PLVAP, LBX1, SAP30L, LLPH, ART3, TUBD1, MIR600HG,
ADAM2, MAPK8IP2, SCNN1D, XPO4, WNT1, GLRA2, AMELY, IZUMO4, PCGF1, TIMM44, SLC14A2, MAP3K10, TACO1, HP1BP3, DLEU1, GJD2, ENSA, DDN, ITGA1, EIF2D, CACNG1, TBX10, GPR135, BCAS3, KCNQ2,
FGF22, MBNL3, PLA2G10, CLPB, SSTR1, LLGL1, SURF2, SLC28A2, APOC3, CHPT1, NECAB2, FKBP1A, RAB33B, GTF3C4, COPE, ATP1A3, TNNC2, KEL, DOLPP1, RYR3, GRIN2D, ZNF79, AP5S1, CCDC88C, FAM110D,
RAD51, IL4, DCAF16, PPY2P, HOXC8, MYH6, CYP27A1, DOCK5, TMEM160, RBMXL2, ACSS3, NPAS1, ART4, SPANXD, FXN, SCN1B, SOCS7, DSN1, YY1, ERVMER34-1, ASIP, CHML, ASGR1, USP32, SHH,
KLK15, REPS2, POLR2J2, CNPY3, KLF3, GRAP, ADGRE3, DBP, ACOT8, KLHDC3, USPL1, ZNF576, GET3, IL17RC, PRMT1, FKBP8, CDADC1, OR2H2, GPR4, LILRA2, CATSPERG, RAD51B, NR2C2, FBXL18, TULP1,
GCAT, TGFB2, PDGFA, SOX21, CHST15, AFP, TIMM8A, ERI3, TBX5, ZNF669, FRS2, TIGAR, CDKN2A, SLC12A6, NEURL1, NEUROD2, A1CF, PAGE1, HSPBAP1, H2AC18, CDK6, NUDT15, ADRB1, GIP, MRPS11,
GBX2, TCP11L1, MTTP, GDF2, BCL2L11, FZD9, ACTN3, ZNF544, EXOSC5, NMRK2, DDA1, DUSP13B, NPHS1, ATP2A1, AGRP, NELL1, TRIM3, PRR15L, POU4F3, ADGRE2, POLR2D, PAM16, CLCN4, ETNK2, DRG2,
NKX2-8, MRPS18C, TSLIG2, MBL1P, AIMP2, SIRT5, FER, EIF4EBP1, GUK1, GLP2R, MYH1, CCAR2, TES, ABO, PHAF1, ACP1, HACD3, TAGLN, DRD4, CCDC70, G0S2, ADAMTS8, POLR3F, NAA80, SKIL,
ABCB11, BRDT, SLITRK5, GRPEL1, ODF1, SULT1E1, EPAS1, LMO1, SRY, NHP2, AHSP, TNNI1, GPR39, PACS2, NR1H2, KLHL18, LDHAL6B, PDE5A, SRRD, PKD2L1, RASGRP2, RPL23AP7, SH3BGR, UBAC1, IGF2BP1,
SMYD3, DNASE2, PPP1R37, UBE2NL, RNASEH2A, SPRYD7, TLX3, PKP1, VPS53, TNIP1, HTR1A, CDC42EP1, HSPB6, GFI1B, SLC1A7, ACTA1, MAPKAPK5-AS1, ARPC4, CCDC85C, CRY1, C3orf52, ACOT9, FOXN1, AMBP, CEP112

Gene set: BRD-K38190084
